Set: GSE142210 4 V 8 PANOBINOSTAT HUMAN
Species: Homo sapiens
Database: Enrichr library RummaGEO DrugPerturbations 2025
Study: GSE142210
Set type: genes differentially expressed after treatment with a drug or compound
Resource: https://rummageo.com/

Up-regulated or higher (1069):
FARP1, LIMCH1, RPS4Y1, RAB11FIP4, BACE2, EPHA4, SPATA2, HADHB, LPIN1, SNRNP48, RAB40B, KAZN, FAM234B, PAQR8, SNX29, POLR1D, AKR1B1, ACO1, DOK7, PAPSS1, USP2, AMFR, YPEL2, ABLIM2, BAIAP3,
RTF2, TWIST1, EIF2B3, RPS6, NAXD, DAGLB, DACT3, TTLL12, TRIP6, LRATD2, GPC4, C14orf132, HDLBP, TBC1D7, PPP1R15A, ABAT, TACR1, PDPK1, DPYSL5, EFEMP2, RTN2, ULBP2, ZNF394, CD274, STYK1,
CDPF1, ARRB2, SIRAL2, SUSD4, HCN2, HYOU1, DPYD, RIMS3, R3HCC1, KCNG1, FXR2, TMEM121B, IRX1, FZD4, RASSF2, TNKS, SPTLC3, ADCY1, TJP3, SRGN, MCTP2, LARP6, ATP6V0A1, BCL2L11, NKIRAS2,
GABARAPL1, METAP2, PKP2, ACKR3, HECTD3, TNFRSF19, SEC14L2, LRRC75A, CYBRD1, GPD1L, TAC4, ZNF841, INSIG1, SNN, PPP2R2B, ZNF277, BPGM, RND1, PLK2, FN1, BCAS3, ADAMTS1, UCHL3, AMOT, NAPB,
EXT2, ACTBL2, ONECUT2, PLPP6, ALAS1, TMCC3, SLC31A1, PLEKHO2, ZSCAN32, HSD17B4, MOCS1, NGLY1, PSMD6, TIMP2, WDR91, MAPT, PKM, ALAD, STARD5, ZNF23, UBB, GDPD5, ETNK2, CLSTN3, ALDH6A1,
TOM1L2, CTNS, MARK4, TUBA4A, GLG1, TUBB2A, RANBP10, MIMS2, ANXA1, ZNHIT3, F3, MIPEP, DPYSL3, TNFRSF10B, SLC2A1, CFAP263, GPR155, SLC35E4, MYLK, NRGN, ELMO2, CHORDC1, NEDD4L, RALGAPA2, WSCD1,
NECAP1, SORBS1, RPSA, BMAL1, DHRS7B, KIAA0930, NFIL3, STARD3, TNFSF9, LASP1, ACSL6, VCF1, PRCP, IFT52, ALPK1, MPV17L2, PANX2, HIBADH, RAB3A, LCMT1, CYP2U1, DACT1, GCNT1, INPP5K, ZNF502,
KCNH3, LAYN, F2RL2, HSPA8, DDIT3, PXDN, ZSWIM6, SLC2A3, LZTS1, UCHL1, TTC29, GM2A, INSR, FTO, OXNAD1, SS18L1, SLFN5, SRPX, PLAT, CALCOCO1, NPTXR, OSBPL6, CAMLG, SPATA13, ATP10D,
UBE2H, CDCA7L, SORD, SCN4B, PROC, ANKRD54, CBFA2T2, FOXN3, C1D, SEMA4D, COL6A2, CACNB1, STC1, DLC1, RPS6KA2, TMEM255A, STEAP1, UTP4, RNASEL, CRYL1, PCDH1, IL1RAP, PEA15, PLAA, LMCD1,
LAPTM5, TPT1, FBXL20, C1S, DUSP3, DIPK1A, VDR, OSTF1, WDR19, AMOTL1, CCND3, SLC17A7, GBP2, VMP1, COL4A2, SSBP2, DUSP4, FAM53C, PPP1R12B, CFH, MYZAP, HSP90AA1, TMEM59L, SLC25A44, CRY2,
RPL9, TFAP2C, REEP6, SYT7, FBXO25, DSE, KIAA1191, ZER1, COL6A1, EGFL7, SESN3, EGLN3, SLC23A1, TRIM9, PITRM1, FAM117A, KIAA0513, USP20, CRMP1, CIRSR, HDAC5, WNT4, GMDS, GOLGA7, CPT1C,
COL8A1, TXNL4B, INKA2, TMCC2, TMEM198, RIC1, PLCG2, EPHX1, LITAF, COL12A1, HERPUD1, KATNB1, ERP44, HSD11B1L, COL6A3, PTPN1, IDH1, EHD3, SUCLA2, AARS1, GPR176, GYPC, SAMHD1, CMBL, DPYSL4,
KCNS3, HOXD13, MBTPS1, KIF13B, S1PR3, GNAI1, GCLC, WIPI1, ARHGAP18, TMEM225B, PLPP1, TMEM59, AP3S2, SHISAL1, HPCAL4, PLEKHB2, CERS4, AREG, BDNF, SPON2, SARS1, DNAL4, HMX1, KCTD17, LAMB3,
HSBP1, TPST1, MGLL, NGF, EML6, NIPAL3, MAPK8IP1, CPA4, RTCB, ATP1B2, PLSCR4, TENT5A, PCBP3, IGFBP7, APOL2, SLIT2, NEO1, ITSN1, OGFOD1, RNASE7, RAB36, SLC27A1, KIT, TRAFD1, SRPRB,
FBH1, RAET1G, GTPBP1, BLMH, MGST1, TMEM145, NDRG1, SERPINB8, CGNL1, C1orf21, ENO2, EPAS1, LZTS3, BIN3, ADAMTS12, ECM1, LAPTM4A, IGSF3, LDAF1, SORT1, ANXA5, KRT81, ADRB2, GLRX, ACSL1,
DNAJC5, CYP1A1, CLU, RCAN1, LDLR, HMGCS1, HSPA12A, BCL6, ARIH2, PFKM, CA12, RTN3, SLC44A2, IFI6, TENM3, ACKR1, TUB, ANKRD13A, CRISPLD2, CREB3L2, GCC1, DYNLL2, NID2, ROPN1L, CASP9,
THBS1, ZNG1A, XYLT1, SMIM29, SLC12A4, CRLF1, CRTAP, ATP6V0B, PITPNA, ARMC9, ASAP3, BICD2, EFCAB6, HSPH1, TBX3, DTD1, SERINC2, CCNI, GFRA1, MYCT1, PRX, TMOD1, SPOCK1, SLC1A5, TRIM62,
VSIG2, SOD1, PIERCE1, PI4KA, MAN2B1, KLHL25, HLA-C, ITGAX, MFSD12, CAPN5, NHERF1, ARRDC4, ARC, FAM220A, GLB1, PLEKHM3, ZCCHC17, SEPTIN3, PELI3, RCN3, PM20D1, ERLIN2, RSU1, SMYD3, ASCC2,
FBN1, TRIM36, HDAC11, CCDC80, PHKG2, PAPSS2, ITGA1, SARM1, RPAIN, SEC11C, TASP1, GRB2, SHISA2, SH3BP1, HSP90B1, ATP8B1, MXI1, SLC2A10, ATP6V0D1, REEP1, ZIK1, SDSL, ARG2, TBC1D20, CREG1,
GPR108, PTGFRN, HBEGF, LAMA4, ACSL3, RNF114, BLVRB, BLCAP, RCBTB1, SLC22A4, PLEKHA6, FKBP7, LYPD6, CDH11, PAX3, GTF2B, GSTM2, CARMIL1, SGCE, P4HA2, TUFT1, MADD, ADAM15, TMEM8B, THY1,
RRP7A, THRA, KITLG, CLN8, MCF2L, ANXA6, SPATC1L, CCDC47, MMP2, KCTD5, AMPH, LOXL2, GPT2, IPO13, CIRBP, NANS, CHSY3, PDGFRL, INTS10, SH3GL3, ABCG1, TIAM1, RHBDL3, LRATD1, ING1,
USB1, SLC25A23, SELENOK, ZFP36L1, H1-0, SPIDR, DNM2, PTPRM, AZIN2, TSPAN2, GNAZ, POLR1A, RAC2, TTC1, HBP1, MAP1LC3B, IGSF8, FAM107B, CNN3, ANKS6, KDM4A, AGFG2, COG3, TBC1D22A, MAPRE2,
CEP95, FRMD4B, SLC12A8, ACADSB, BACE1, DNAJC1, CD302, ATF3, DNAAF3, SMAP2, MOXD1, NATD1, NSF, CHMP1B, AGAP2, EMP1, FGFR1, CDADC1, FSTL1, PGPEP1, RNF122, GCDH, MLF1, MACO1, CSRP1,
SYT12, PABPC1, DCUN1D2, NEURL1B, HEBP1, CDH2, PCNX2, NPC1, KYNU, CORO1A, PIGH, CMC2, GATAD1, MAP2K3, APOBEC3C, EXOC6B, KLHDC8B, ARAP3, UAP1L1, MYCBP2, CADPS2, DDR2, SND1, TBXAS1, SH3PXD2B,
SHPK, ALDH2, ASPHD2, SAMM50, GSR, CFDP1, DMBT1, PTGR1, HELQ, ACBD7, TBC1D2, JARID2, CCDC69, AP1B1, ARMCX2, NETO1, ADAMTS2, AP3B2, SERPINE2, PDIA4, ELOF1, PXMP2, GLIPR2, HSPA5, GTF2E2,
COTL1, PCOLCE, PHOSPHO1, POP5, TXNDC16, TM2D2, SLC16A4, CLPTM1, CYTH3, GPR37, CCNB1IP1, OR6C74, DHRS2, CTNNA1, PDZRN3, SAMD9, ANO10, CHRM4, CSRNP1, SEMA6C, PACSIN2, ST3GAL1, CCDC112, ADGRB2, SAP18,
TTI2, NBEA, SSBP3, GPR161, RPL26, PUS3, EMC3, PDE4DIP, TSPAN9, HS6ST1, SULF2, BRF2, HLA-B, CFAP44, HSPB8, FRG1, CYLD, EFEMP1, ARL4D, APOBEC3G, SYAP1, SLC39A14, FBXO31, MBD1, OSBPL2,
PFKFB3, HLA-DRB4, ALDH3A2, CLTCL1, CLEC3B, ADARB1, TUBB4A, MTUS1, ATCAY, DYSF, CDKN2D, KHK, TOM1, EPHB3, SLC9A1, SEL1L3, PCYOX1, GPRC5B, FTH1, CLCN4, SMIM34, PLCB4, SRFBP1, MMUT, SBF1,
TRAPPC9, PALLD, CYB5D1, GGT7, DHX40, PLEKHM1, CCDC28A, PRDX2, ANKZF1, GABRB3, GPR153, SLC25A30, PLEKHA2, FAM171A2, TIPE1, GLMN, SIPA1L2, CDC42EP3, CLASP1, SAT2, FYN, KIZ, ACSS2, LONP2, LDOC1,
VAT1L, PPP2R5B, ALDH1A1, RAB5C, PHGDH, ZNF250, POLG2, TMEM50B, PLA2G15, SESN2, INPP4A, NUB1, EXT1, RMC1, RNF185, STAT2, OSBPL3, CEMIP, SMOX, PITHD1, PTPRU, METAP1, CTIF, RAB29, ANKRD42,
LGMN, PEX5, PSG4, TANGO2, KIF5C, RNF150, UFD1, SLC25A38, MEIS3, MATN2, PLCD1, MTURN, TEX2, TEX261, SLC6A6, PXK, WDR47, EIF3L, GMNN, NCAM1, VPS37A, NKD1, NKX3-1, RNF123, MARCHF9,
STXBP1, ZMAT4, CAMK2G, NPPC, ITGA11, UBE2L6, RPN2, CERK, RABGGTB, DOP1B, PPP3CA, IFT25, AMPD2, ASB6, MAOA, ASAH1, NQO2, RELL2, YKT6, ZNF761, UNC5B, CYB5A, ARHGAP9, DGKG, TBC1D16,
PPP1R3C, GLE1, SRXN1, RNF24, LTBR, UBC, ZCCHC24, DPM1, ASMTL, C3, MXD1, MMP3, PINX1, PINK1, ZNF260, CHCHD7, EFHC1, TRIM38, RHOB, CDK5R2, RCL1, ATP6V1B2, NPRL2, DUSP14, SCD5,
TBC1D19, ANKRD10, TMEM185A, NRXN2, SLC45A4, MAN1C1, OSER1, ANGPTL2, PSMD2, CORO2A, CADM1, CROT, GZF1, RELCH, ABTB3, ATP1A4, EIF4EBP1, PDGFRB, ST13, TRIM35, POGLUT2, PTPRG, SNAI2, MICA, PDK3,
SEC31A, SNTA1, ARHGAP28, NGFR, DNER, TRIM4, RGS3, SCG2, TGFBI, NOL4L, PDHA1, FOXG1, EIF4A3, HOOK2, NIBAN1, ATP6V1H, ABCB6, TESK2, IGFBP3, GMPR, DHCR24, ATG2B, MTAP, MGAT4A, CD99,
SV2A, ABHD4, CSRP2, RETREG3, AHCYL2, ELOVL3, SEC24D, TTC38, STK24, DTX4, KREMEN1, CHPF, DNAJB1, AP4B1, SH3BP5, C20orf96, CYB5R1, SLC44A3, NHS, PAIP2B, KDELR3, DAB2, PRUNE2, WDR31, POLR3D,
CALR, STON1, TLE4, FAM89A, PITPNM3, C1QL1, SYN1, SLC38A1, SLC7A2, GPR162, INAFM1, NIM1K, ASS1, GFM2, TXNIP, PACC1, ZNF286A, MAX, BCL2, ITM2C, FDFT1, ZNF189, HLA-E, GPAT4, MMP12,
CCN4, ACLY, COLEC10, OSGIN1, NOA1, ASNS, GBP1, MKRN2, SLC2A4, SNAP29, STX6, DKK3, TERF2IP, METRNL, GDF11, GNG4, MAPKAPK2, BBS9, NTF3, TPST2, PRICKLE2, CPE, NQO1, MPZL1, PI4K2A,
RPL5, SEC11A, ACTG1, PBX1, PRPSAP2, TMEM37, P4HB, COL4A1, SCPEP1, CTNNBL1, FBXO16, SLC25A42, TSPAN33, CLIP3, COPA, STK17A, THEMIS2, SPSB3, DOK4, ZNF483, MANF, RETSAT, EPB41L1, REPS2, STX16,
CDR2, TRIM16, USP9Y, GABARAPL2, SEPTIN6, ADAM22, BMP7, SHROOM2, GSDME, WNT5A, CYP39A1, IFNGR1, MICU1, COPZ2, ACADVL, PELI2, PBXIP1, CDON, RASSF3, MFSD2A, DOCK11, IFRD1, OLIG2, SERPINI1, TMEM38A,
PJA1, BMP2, ATF4, FHOD1, HPSE, ZFAND2A, AHCYL1, RGS2, SLC8B1, TMEM192, CCDC25, MAP3K3, FOXO4, TSC22D1, PCCA, VAT1, CLEC16A, SFXN3, TXNDC11, PPARD, FOXO6, PEG10, MAFF, ARMH4, DDIT4,
HES7, EVI5L, OLFM1, GK, SLC3A2, KCNE4, TACC1, STAU1, PDE2A, BBS7, TSC22D3, ANKH, GNS, SPARC, TXNRD1, MPP2, GGT5, SRPX2, CCN2, SHF, SEMA5A, DBT, TINAGL1, CBX2, SYPL2,
GPX3, GPNMB, NEK9, ATRN, STX5, AKT3, PRKCA, DRD2, CYRIA, TAOK3, CYTL1, GOSR2, GFPT2, AACS, NXPH4, DYM, ACSF2, NXF1, TPPP

Down-regulated or lower (873):
HJURP, ZNF185, LONRF3, SPC24, RRM2, CHFR, LIPH, IRAK1, RYR1, CFAP418, SUMO2, ZBTB5, ZNF813, HSPE1, AXL, PABPN1, MX2, CLIP1, HDDC2, MORN4, MSANTD3, IPO4, CASC3, DIS3L, EID2B,
PRSS23, PAQR7, TMEM248, NELFCD, STK26, PARP2, ELOVL2, BARX1, KDM3B, TTC7B, TLK1, SMC3, PATZ1, ARSD, KCNH4, SRSF8, GANC, KCTD7, GSE1, RACGAP1, B3GALT6, ATF5, CAPN2, DNAJA4, ALG8,
WDR12, DDX39B, NAIF1, TMEM185B, ZBED5, OSBPL1A, NT5C3B, APEX2, RBM24, SHC1, KAT2A, AKAP12, AURKA, UBAP2, ERLIN1, AFG1L, STPG1, POMT2, ZXDA, SPAG5, POLA2, SCAF8, RBM3, EARS2, ALDH18A1,
SPPL2A, ECPAS, NRIP3, ZCCHC2, E2F5, ANAPC16, PHF2, GPN1, TCF12, FOXC2, KAT6B, FAAP24, BUB1B, TRIM21, EDARADD, TRIM8, EI24, SPRED2, COA7, CENPF, YWHAQ, PSMC4, FUBP1, SOX17, COX16,
MARS1, BHLHE40, BAZ2B, MCM3, SVIL, CCL2, PLK4, SERPINE1, PAF1, VPS52, UCK2, ANP32B, SKIDA1, SAMD4B, IRAK1BP1, ABCB7, UNG, CHD1L, NIF3L1, IGF1R, CHDH, ICAM1, TIMM50, DNA2, SMAD3,
KLHL4, GALNT15, S100A4, FZR1, MAT2A, BAIAP2L1, ZNF76, PPRC1, TRIM59, CEP43, BRD9, PBX2, PITPNC1, USP4, NUP155, MRPL9, NDUFB1, TPX2, USP40, IL27RA, PTPN12, PIGO, ZNF33B, POLE2, MARVELD1,
CYB5R2, ZNF436, PCDH7, HMGB3, ZNF787, HERPUD2, CKAP2L, QNG1, CRYBG1, CSTF2T, ADNP, DDX17, SMNDC1, TENT5B, LRP12, GOLGA1, THOC7, CENPA, LAMC2, COLGALT2, ACOT4, LANCL2, TSPYL5, DNAJC14, ADPRH,
SMC1A, CASP8, WLS, CSNK1D, OCIAD1, TRPV2, FBXO11, FOXL2, SFXN4, PTGER4, SMARCD1, PNMA1, PF4V1, SYNM, ATIC, SNCA, ANAPC13, MCCC2, TUBGCP3, CDKN2C, DNAJC9, ZBTB42, SACK1H, SLC35E2B, H6PD,
DNAJC15, PXDN, PIP4K2C, NFKB1, PSTK, ZWINT, CENPO, TBX18, SDC1, FUT4, RCC1L, NPAS2, PHKA1, PAGR1, TLE3, PTCHD3, CDC42BPB, TACC2, PPP4R3A, COX15, TRMT2B, AJUBA, LRRK1, RPP25, LARP1,
SMARCAL1, SLC52A3, PPARG, TFDP1, PERP, IFIT2, SFMBT1, TOMM5, UNK, POGLUT3, DDX59, HYLS1, GJA3, CEP85, NALCN, IPO8, ULK2, SNX12, SHTN1, LRRC57, PHF21A, TIMM21, PCDHB16, KIFC1, CDIN1,
NCOA6, ZMYND8, GNA12, TTK, HMGA2, FAXC, CHRAC1, PTPRJ, SCML2, PTGES3, KBTBD4, VRK1, PTPRA, ZDHHC21, RASGEF1A, DCK, CCDC8, ALG6, RAB32, FAM216A, LTBP1, ILF3, UBE2Z, PLAU, NEMP2,
ASIC2, PRDX3, OIP5, TP53BP1, CD59, UBTF, ARMC8, TRAF1, PLAGL2, PRC1, S100PBP, EML4, TYMS, VCP, ETS2, TTC31, KNL1, RPL7L1, CTBP2, CUTC, CWF19L1, KIF21A, GTPBP4, NUP35, IFNGR2,
ATP9B, STARD8, BMPR1A, AREL1, DNAH14, ZSWIM5, EPB41L2, MESP2, ZNF217, SSPN, SMARCE1, FBXO27, UBE2R2, LRR1, PRORP, TGOLN2, ANKRD44, RASGRF2, CTSC, ULK3, SDR16C5, ARSJ, TRIM7, CDV3, GNPDA1,
PPIH, SPC25, ZNF329, PHF13, PTPRH, EPHB4, DHDDS, SUV39H1, ENOSF1, KDM1A, GTF3C2, TRIM65, ATG7, VPS33A, AREG, EFNA5, MYPN, CTNNB1, EZR, SLC6A8, MTCH2, EPC1, MREG, MCM7, EDN1,
ZNF518B, EPOP, CDCA8, PCDHGA5, EPHA7, SEC24C, HMGA1, ASPNAT, PCDHA12, RPS10-NUDT3, LRIG3, PNN, LSM14A, STMN1, LDB2, RIOX1, NRP1, CFLAR, WNT7B, SNX10, PLAC8, BCL2L1, SLC29A1, NIPSNAP2, ZDHHC4,
RSAD1, OLFML2A, ASCC1, B3GLCT, NSD2, CERS2, STAT5B, C6orf132, ZNF780B, MARCHF8, DNAJC5, SYNCRIP, SUPT5H, TTC27, TIAL1, HOXB9, MUC5AC, CANT1, PPP2R3C, ZBTB14, HNRNPK, DDX43, AKT2, DKK1, DKC1,
SLC35F2, CCNB1, TMBIM4, BUD13, NACC2, PRPS1L1, BIRC5, F2RL1, METTL21A, SAYSD1, GALNT11, ZNF689, FBXO4, HELLS, APH1A, RCC1, NAB1, CHD8, IMMT, PBX3, CDK1, RBBP4, PA2G4, MTO1, TOR3A,
AP5B1, JPT2, TIMELESS, SRSF1, CEP55, MSRB3, RHPN2, GJB2, MANEA, PARN, SATB2, RNF214, RGS20, DNAJC11, GTF3C3, BCL7A, ACVR1B, ANKLE2, MTHFD1L, QRSL1, FZD6, MCTP1, ABCC1, KPNB1, NCBP2,
PGAM4, SUGP2, FAR2, WDR62, E2F3, VBP1, POLR1E, KCTD15, ARHGEF35, CSTF2, ADORA2B, BMP6, ZBTB1, LRFN4, PYGO2, PRXL2A, NSUN2, STOML2, RNF128, NSMAF, PPCS, CNTROB, R3HDM2, UBQLN2, TMEM9B,
SFXN2, ARL4C, NT5E, PROS1, SLC12A7, FAABTP, THSD4, MRPL49, VAX1, RBMX, FIZ1, FUNDC1, SLC35F3, TLCD3A, BHLHE41, SPDL1, OPA3, ANP32A, EIF4E2, VOPP1, RAB3D, HMGN2, ZNF462, KHNYN, ZNF407,
SF3A3, CHD7, PTBP1, ASAP2, HDAC1, SEPHS1, MSH2, ITPRIPL2, HOXC4, DCAF8, PPP1R8, NCAPG, PDCD2L, CTCF, NSMCE4A, ZNF32, LMNB1, SUSD1, C1orf115, NDUFA10, C17orf75, MLH3, HNRNPA2B1, MELK, DCBLD1,
MTA3, MSL3B, RAN, DUT, SLFN13, TOR4A, CDAN1, KCNH8, TMEM87A, UBAP2L, UNC50, VPS54, TMEM18, NFKBIA, TMEM220, HNRNPH3, SUPT16H, TARBP1, DDX11, NFIA, HNRNPR, CABLES1, PNO1, SPRY4, NIT2,
ZC3HC1, NAT10, SLC16A5, SMAD1, RIN2, GTF2H5, MYBL2, ARID1A, ZNF212, GJB6, KRT80, MALL, MPPE1, ZNF41, PRMT5, TRAF3IP2, U2AF2, BOK, MUC6, CCT3, CDCA5, PTGR3, PHF14, BCCIP, NUP85,
MAPK11, IL17RB, LIF, MTFR2, PKP4, ECD, PPP2R2C, UBE4B, MVB12B, EEIG1, HEYL, JAG2, UBE2D4, CLIC1, MSL1, SCD, SMARCA1, KIF15, TRIP13, STN1, EID3, KIF4A, ARHGEF39, SORL1, SMYD2,
CCDC121, RRM1, HENMT1, TNFAIP2, SPRYD3, GDA, FOXB1, NFATC2, ZNF695, NIPSNAP3A, EPHA2, CD68, MARVELD2, SNAPC5, CHST3, DHX32, HNRNPUL1, PSMD5, WBP1L, ABCA3, MTHFD1, INHBB, TMPO, KIF11, IVNS1ABP,
GPHN, GTSE1, HOXC9, SLC25A15, ASXL1, DIAPH2, IL18, TAFAZZIN, BUB3, TAF5L, KLF6, GARIN2, FHL2, TM9SF4, ESPL1, NDUFS1, TRIM6-TRIM34, PLXND1, SLC5A6, LRRC20, MEIS2, ITPRIP, MRPS16, DAZAP2, SPRYD4,
ZNF318, CLSPN, TBC1D8, MLXIP, WT1, GTF3C6, TRERF1, PDCL3, DNAAF5, VARS1, PHF10, TDP1, ARHGAP4, MTMR1, PIGW, PPP4R1, PARD3, VPS37B, CARS1, KLHL14, RAD51D, FAIM, ADIRF, RIPK4, SLC16A14,
POLE4, CAV1, TXNDC15, SLC35E3, WSB2, IL13RA1, ERMAP, MRPL3, ZFAND4, AFAP1L2, KIAA0319L, CCT5, NDST1, OGT, EXOSC10, NGRN, ZBTB2, COIL, EPCAM, DARS2, TBCA, GTF2I, NLRP2B, BRPF3, EPDR1,
DNAAF2, CNDP2, GNE, IKZF4, KLF11, HNRNPF, MEPCE, DPP3, PIGC, FHIP2A, SRSF7, MAP10, HDGF, RPRD2, EEF1AKMT2, NUP210, UFC1, CDCA3, SCRN1, TMEM254, TK2, ZBTB24, SNX14, HNRNPU, TIMCC,
CCNA2, NTN4, FJX1, MYO5C, HMGB2, UMPS, ZNF236, BCOR, MRTO4, MCM6, MRPL15, TMPRSS2, CD99L2, CPEB1, AIFM1, LTV1, SLC35G2, ARID1B, TGIF1, ITGB5, ZNF780A, TES, TNS3, KAT5, MCM4,
UQCRFS1, DSG2, LRFN1, SPATS2L, PHF19, PGAP4, PSMD11, MYADM, GINS3, MYO19, MED24, KIF20A, ZNF793, ANAPC7, CA8, MPV17L, CACNG4, NGEF, KLHL42, INPP5A, POLR1B, ARID2, EMC1, FOXK2, CDCA4,
NEK6, EXO5, EPB41L4B, TACR1, ZNF26, MAPK1IP1L, TLK2, SNX9, THUMPD2, XRCC5, CCNB2, RHNO1, CHEK1, FUCA2, PYM1, MAP7D2, TM4SF1, KLHL12, GEMIN4, CCND1, BCL2L2, RBM4B, CYP20A1, KIF23, UPK1B,
SMYD5, ERMARD, DNMT3A, SQOR, CTPS1, IRAK2, JADE2, TPM1, SETDB1, ADRB1, MED29, PSPH, MRPL11, NLRX1, RBM39, SET, ZFP36L2, GNB1, MAML1, ALDH1A3, VPS35L, PDCD2, OPLAH, ZNF532, FLVCR2,
NMI, PBDC1, ABR, NUP107, CENPV, PPP1R11, NCSTN, UBL4A, TFPI, MTA2, PGAM5, ZNF239, PCOLCE2, SRPRA, PON2, NME6, DSPP, SEMA4B, MCRS1, TYSND1, TUBB6, CSF1, CARD18, POLR2D, GRK2,
POLD3, DDX56, SNRNP40, HNRNPC, SOCS6, NRDE2, KMT5B, FRMD4A, CDCA7, ARPC3, ZNF146, DRC8, COQ6, ABHD15, CDC25B, RCC2, ALDH7A1, HNRNPD, ZCCHC8, BUB1, GCNT2, DCAF16, PITRM1
